CPC006 SNUC4 6H-parthenolide-10.0
Homo sapiens, Enrichr library LINCS L1000 Chem Pert

Set type: genes differentially expressed after treatment with a drug or compound
Resource: https://clue.io/

Up-regulated or higher (101):
- ACSBG1 (acyl-CoA synthetase bubblegum family member 1)
- ADAP1 (ArfGAP with dual PH domains 1)
- AGL (amylo-alpha-1,6-glucosidase and 4-alpha-glucanotransferase)
- AKAP13 (A-kinase anchoring protein 13)
- ALOX5AP (arachidonate 5-lipoxygenase activating protein)
- ANKRD12 (ankyrin repeat domain 12)
- ANXA2P1 (annexin A2 pseudogene 1)
- ARHGAP25 (Rho GTPase activating protein 25)
- ARHGAP33 (Rho GTPase activating protein 33)
- ARHGAP35 (Rho GTPase activating protein 35)
- ARHGEF16 (Rho guanine nucleotide exchange factor 16)
- ARHGEF17 (Rho guanine nucleotide exchange factor 17)
- ARID1A (AT-rich interaction domain 1A)
- ATP2B3 (ATPase plasma membrane Ca2+ transporting 3)
- ATP5MG (ATP synthase membrane subunit g)
- ATP8A1 (ATPase phospholipid transporting 8A1)
- BAP1 (BRCA1 associated deubiquitinase 1)
- BEX4 (brain expressed X-linked 4)
- C11orf71 (chromosome 11 open reading frame 71)
- C5 (complement C5)
- CASP6 (caspase 6)
- CCDC59 (coiled-coil domain containing 59)
- CD24 (CD24 molecule)
- CD40 (CD40 molecule)
- CD81 (CD81 molecule)
- CDC42EP1 (CDC42 effector protein 1)
- CDH4 (cadherin 4)
- CEP85 (centrosomal protein 85)
- CGGBP1 (CGG triplet repeat binding protein 1)
- CLEC7A (C-type lectin domain containing 7A)
- CLN3 (CLN3 lysosomal/endosomal transmembrane protein, battenin)
- DDX4 (DEAD-box helicase 4)
- DICER1 (dicer 1, ribonuclease III)
- DOCK6 (dedicator of cytokinesis 6)
- EDEM3 (ER degradation enhancing alpha-mannosidase like protein 3)
- EFCAB11 (EF-hand calcium binding domain 11)
- EGOT (eosinophil granule ontogeny transcript)
- EIF5A (eukaryotic translation initiation factor 5A)
- EN1 (engrailed homeobox 1)
- EP300 (EP300 lysine acetyltransferase)
- EPAS1 (endothelial PAS domain protein 1)
- EPHA3 (EPH receptor A3)
- ERAP1 (endoplasmic reticulum aminopeptidase 1)
- FBXO24 (F-box protein 24)
- FN1 (fibronectin 1)
- GNG5 (G protein subunit gamma 5)
- GOLGB1 (golgin B1)
- GRB7 (growth factor receptor bound protein 7)
- HDGFL3 (HDGF like 3)
- HSP90B1 (heat shock protein 90 beta family member 1)
- HSPA13 (heat shock protein family A (Hsp70) member 13)
- IFNA14 (interferon alpha 14)
- IL22RA1 (interleukin 22 receptor subunit alpha 1)
- IL27RA (interleukin 27 receptor subunit alpha)
- IMPG1 (interphotoreceptor matrix proteoglycan 1)
- ITGB5 (integrin subunit beta 5)
- ITIH4 (inter-alpha-trypsin inhibitor heavy chain 4)
- JAK3 (Janus kinase 3)
- KCNK15 (potassium two pore domain channel subfamily K member 15)
- KCNK7 (potassium two pore domain channel subfamily K member 7)
- KIF18B (kinesin family member 18B)
- KIF5C (kinesin family member 5C)
- LDB3 (LIM domain binding 3)
- LHX1 (LIM homeobox 1)
- LYRM1 (LYR motif containing 1)
- MOG (myelin oligodendrocyte glycoprotein)
- MVB12B (multivesicular body subunit 12B)
- MYO1F (myosin IF)
- NPY (neuropeptide Y)
- NQO2 (N-ribosyldihydronicotinamide:quinone dehydrogenase 2)
- NRCAM (neuronal cell adhesion molecule)
- P2RY13 (purinergic receptor P2Y13)
- PHGDH (phosphoglycerate dehydrogenase)
- PKP3 (plakophilin 3)
- PLXDC1 (plexin domain containing 1)
- PLXNA1 (plexin A1)
- PRCP (prolylcarboxypeptidase)
- PTK2B (protein tyrosine kinase 2 beta)
- RABL6 (RAB, member RAS oncogene family like 6)
- RFPL2 (ret finger protein like 2)
- RFX1 (regulatory factor X1)
- RGS5 (regulator of G protein signaling 5)
- RIMS2 (regulating synaptic membrane exocytosis 2)
- RPL18 (ribosomal protein L18)
- SH3BP5 (SH3 domain binding protein 5)
- SIKE1 (suppressor of IKBKE 1)
- SLC22A1 (solute carrier family 22 member 1)
- SLC30A10 (solute carrier family 30 member 10)
- SMC1A (structural maintenance of chromosomes 1A)
- SOD2 (superoxide dismutase 2)
- SOX4 (SRY-box transcription factor 4)
- SPACA9 (sperm acrosome associated 9)
- SPINK2 (serine peptidase inhibitor Kazal type 2)
- SPPL2B (signal peptide peptidase like 2B)
- SQLE (squalene epoxidase)
- SRPK3 (SRSF protein kinase 3)
- SSTR3 (somatostatin receptor 3)
- STIMATE (STIM activating enhancer)
- TBP (TATA-box binding protein)
- TLCD3A (TLC domain containing 3A)
- UBTD1 (ubiquitin domain containing 1)

Down-regulated or lower (79):
- ACSF2 (acyl-CoA synthetase family member 2)
- ADAMTS7 (ADAM metallopeptidase with thrombospondin type 1 motif 7)
- ALDH6A1 (aldehyde dehydrogenase 6 family member A1)
- ALG8 (ALG8 alpha-1,3-glucosyltransferase)
- AP3S2 (adaptor related protein complex 3 subunit sigma 2)
- APOC4 (apolipoprotein C4)
- ARAP2 (ArfGAP with RhoGAP domain, ankyrin repeat and PH domain 2)
- ARHGAP35 (Rho GTPase activating protein 35)
- ARID5B (AT-rich interaction domain 5B)
- ARL6IP4 (ARF like GTPase 6 interacting protein 4)
- ASMT (acetylserotonin O-methyltransferase)
- ATP5MJ (ATP synthase membrane subunit j)
- ATP6V1E1 (ATPase H+ transporting V1 subunit E1)
- ATXN7L1 (ataxin 7 like 1)
- B4GALT7 (beta-1,4-galactosyltransferase 7)
- BRCA2 (BRCA2 DNA repair associated)
- BRF2 (BRF2 general transcription factor IIIB subunit)
- C6orf62 (chromosome 6 open reading frame 62)
- CA4 (carbonic anhydrase 4)
- CALU (calumenin)
- CCL18 (C-C motif chemokine ligand 18)
- CCL5 (C-C motif chemokine ligand 5)
- CD27 (CD27 molecule)
- CD320 (CD320 molecule)
- CHD3 (chromodomain helicase DNA binding protein 3)
- CHN2 (chimerin 2)
- CHRNG (cholinergic receptor nicotinic gamma subunit)
- COL19A1 (collagen type XIX alpha 1 chain)
- COL4A3 (collagen type IV alpha 3 chain)
- CTSD (cathepsin D)
- CYP3A43 (cytochrome P450 family 3 subfamily A member 43)
- DCAF8 (DDB1 and CUL4 associated factor 8)
- DDR2 (discoidin domain receptor tyrosine kinase 2)
- DLX5 (distal-less homeobox 5)
- DSP (desmoplakin)
- DYNC1LI2 (dynein cytoplasmic 1 light intermediate chain 2)
- EHD1 (EH domain containing 1)
- ELK4 (ETS transcription factor ELK4)
- ERG28 (ergosterol biosynthesis 28 homolog)
- EYA2 (EYA transcriptional coactivator and phosphatase 2)
- FAIM (Fas apoptotic inhibitory molecule)
- GATA3 (GATA binding protein 3)
- GNRHR (gonadotropin releasing hormone receptor)
- GORASP2 (golgi reassembly stacking protein 2)
- GPAA1 (glycosylphosphatidylinositol anchor attachment 1)
- GPX1 (glutathione peroxidase 1)
- GTF2E2 (general transcription factor IIE subunit 2)
- H2AC11 (H2A clustered histone 11)
- H2BC8 (H2B clustered histone 8)
- HDAC6 (histone deacetylase 6)
- HOXD10 (homeobox D10)
- HTR3A (5-hydroxytryptamine receptor 3A)
- ID2 (inhibitor of DNA binding 2)
- IL13RA1 (interleukin 13 receptor subunit alpha 1)
- IPO9 (importin 9)
- ITGB5 (integrin subunit beta 5)
- KCNN4 (potassium calcium-activated channel subfamily N member 4)
- LDHC (lactate dehydrogenase C)
- LILRA6 (leukocyte immunoglobulin like receptor A6)
- MGRN1 (mahogunin ring finger 1)
- MLEC (malectin)
- NPM1 (nucleophosmin 1)
- NR2E3 (nuclear receptor subfamily 2 group E member 3)
- NRG1 (neuregulin 1)
- NUBP2 (NUBP iron-sulfur cluster assembly factor 2, cytosolic)
- NUDT21 (nudix hydrolase 21)
- OR1D2 (olfactory receptor family 1 subfamily D member 2)
- OXA1L (OXA1L mitochondrial inner membrane insertase)
- PIP4K2C (phosphatidylinositol-5-phosphate 4-kinase type 2 gamma)
- POLR2K (RNA polymerase II, I and III subunit K)
- PPP2R5D (protein phosphatase 2 regulatory subunit B'delta)
- RAP1GAP (RAP1 GTPase activating protein)
- SKIC2 (SKI2 subunit of superkiller complex)
- SKP1 (S-phase kinase associated protein 1)
- SMNDC1 (survival motor neuron domain containing 1)
- SPAG7 (sperm associated antigen 7)
- ZNF821 (zinc finger protein 821)
- ZNF83 (zinc finger protein 83)
- ZNF862 (zinc finger protein 862)
